Rutin (trihydrate)_NCI-H1792
Homo sapiens, Harmonizome dataset Tahoe Therapeutics Tahoe 100M Perturbation Atlas

Rutin (trihydrate) perturbation in NCI-H1792 cell line (Tahoe Therapeutics)

Set type: drug perturbation
Association: gene-drug perturbation associations by differential expression of gene following drug perturbation
Measurement: gene expression by RNA-seq

Increased expression (100):
- SOD2 (superoxide dismutase 2)
- FNDC3B (fibronectin type III domain containing 3B)
- SMAD3 (SMAD family member 3)
- GPRC5A (G protein-coupled receptor class C group 5 member A)
- GRB10 (growth factor receptor bound protein 10)
- HIF1A (hypoxia inducible factor 1 subunit alpha)
- ELL2 (elongation factor for RNA polymerase II 2)
- RICTOR (RPTOR independent companion of MTOR complex 2)
- NAMPT (nicotinamide phosphoribosyltransferase)
- SDK1 (sidekick cell adhesion molecule 1)
- PCBP2 (poly(rC) binding protein 2)
- ATP13A3 (ATPase 13A3)
- MYH9 (myosin heavy chain 9)
- NAV2 (neuron navigator 2)
- KDM3A (lysine demethylase 3A)
- FAM13A (family with sequence similarity 13 member A)
- MAP4K4 (mitogen-activated protein kinase kinase kinase kinase 4)
- TRIO (trio Rho guanine nucleotide exchange factor)
- OGA (O-GlcNAcase)
- PDK3 (pyruvate dehydrogenase kinase 3)
- FHIP1A (FHF complex subunit HOOK interacting protein 1A)
- HIVEP2 (HIVEP zinc finger 2)
- UBR5 (ubiquitin protein ligase E3 component n-recognin 5)
- SPAG9 (sperm associated antigen 9)
- FLNB (filamin B)
- WAC (WW domain containing adaptor with coiled-coil)
- HNRNPA1 (heterogeneous nuclear ribonucleoprotein A1)
- BHLHE40 (basic helix-loop-helix family member e40)
- UBA6 (ubiquitin like modifier activating enzyme 6)
- HELZ (helicase with zinc finger)
- RUNX1 (RUNX family transcription factor 1)
- PELI1 (pellino E3 ubiquitin protein ligase 1)
- USP3 (ubiquitin specific peptidase 3)
- SIK3 (SIK family kinase 3)
- RAB8B (RAB8B, member RAS oncogene family)
- KMT2C (lysine methyltransferase 2C)
- ERO1A (endoplasmic reticulum oxidoreductase 1 alpha)
- PFKP (phosphofructokinase, platelet)
- CTNND1 (catenin delta 1)
- TNIP1 (TNFAIP3 interacting protein 1)
- ZEB2 (zinc finger E-box binding homeobox 2)
- ZFAND3 (zinc finger AN1-type containing 3)
- HNRNPU (heterogeneous nuclear ribonucleoprotein U)
- ANKRD11 (ankyrin repeat domain 11)
- OS9 (OS9 endoplasmic reticulum lectin)
- EEF2 (eukaryotic translation elongation factor 2)
- ESYT2 (extended synaptotagmin 2)
- PTK2 (protein tyrosine kinase 2)
- SLC6A6 (solute carrier family 6 member 6)
- LOXL2 (lysyl oxidase like 2)
- HSPA5 (heat shock protein family A (Hsp70) member 5)
- B4GALT5 (beta-1,4-galactosyltransferase 5)
- ITGB1 (integrin subunit beta 1)
- APP (amyloid beta precursor protein)
- RPS6KA3 (ribosomal protein S6 kinase A3)
- PPFIBP1 (PPFIB scaffold protein 1)
- NEDD4L (NEDD4 like E3 ubiquitin protein ligase)
- AGFG1 (ArfGAP with FG repeats 1)
- PICALM (phosphatidylinositol binding clathrin assembly protein)
- MYO10 (myosin X)
- DYNC1H1 (dynein cytoplasmic 1 heavy chain 1)
- HSP90AB1 (heat shock protein 90 alpha family class B member 1)
- PIAS2 (protein inhibitor of activated STAT 2)
- FMNL2 (formin like 2)
- NFAT5 (nuclear factor of activated T cells 5)
- MAP2K1 (mitogen-activated protein kinase kinase 1)
- AKAP13 (A-kinase anchoring protein 13)
- ABTB2 (ankyrin repeat and BTB domain containing 2)
- UGCG (UDP-glucose ceramide glucosyltransferase)
- NDRG1 (N-myc downstream regulated 1)
- SETD5 (SET domain containing 5)
- CTNNBL1 (catenin beta like 1)
- JARID2 (jumonji and AT-rich interaction domain containing 2)
- NBAS (NBAS subunit of NRZ tethering complex)
- RUNX2 (RUNX family transcription factor 2)
- NPC1 (NPC intracellular cholesterol transporter 1)
- PDE8A (phosphodiesterase 8A)
- PPP2R2A (protein phosphatase 2 regulatory subunit Balpha)
- AGAP1 (ArfGAP with GTPase domain, ankyrin repeat and PH domain 1)
- TGM2 (transglutaminase 2)
- NGLY1 (N-glycanase 1)
- DPYSL3 (dihydropyrimidinase like 3)
- ZNRF1 (zinc and ring finger 1)
- HOOK2 (hook microtubule tethering protein 2)
- AHR (aryl hydrocarbon receptor)
- RNF145 (ring finger protein 145)
- RBM39 (RNA binding motif protein 39)
- AMPD3 (adenosine monophosphate deaminase 3)
- DOCK5 (dedicator of cytokinesis 5)
- MSN (moesin)
- MYO1B (myosin IB)
- USP9X (ubiquitin specific peptidase 9 X-linked)
- PTPRJ (protein tyrosine phosphatase receptor type J)
- RBPJ (recombination signal binding protein for immunoglobulin kappa J region)
- EEF1A1 (eukaryotic translation elongation factor 1 alpha 1)
- RBM33 (RNA binding motif protein 33)
- MARCHF6 (membrane associated ring-CH-type finger 6)
- NEK7 (NIMA related kinase 7)
- TENT4A (terminal nucleotidyltransferase 4A)
- VEGFA (vascular endothelial growth factor A)

Decreased expression (100):
- GAPDH (glyceraldehyde-3-phosphate dehydrogenase)
- VIM (vimentin)
- TMSB10 (thymosin beta 10)
- LOX (lysyl oxidase)
- IGFBP3 (insulin like growth factor binding protein 3)
- CD55 (CD55 molecule (Cromer blood group))
- FTL (ferritin light chain)
- HMGA2 (high mobility group AT-hook 2)
- LMAN1 (lectin, mannose binding 1)
- RPS19 (ribosomal protein S19)
- SYT1 (synaptotagmin 1)
- GLCCI1 (glucocorticoid induced 1)
- MT2A (metallothionein 2A)
- DDIT3 (DNA damage inducible transcript 3)
- PTMA (prothymosin alpha)
- FN1 (fibronectin 1)
- HSP90B1 (heat shock protein 90 beta family member 1)
- RPLP1 (ribosomal protein lateral stalk subunit P1)
- DPYD (dihydropyrimidine dehydrogenase)
- ZFP36L1 (ZFP36 like 1 zinc finger CCCH-type)
- PDE4D (phosphodiesterase 4D)
- NTN4 (netrin 4)
- ITPR1 (inositol 1,4,5-trisphosphate receptor type 1)
- ZMYND8 (zinc finger MYND-type containing 8)
- EGR1 (early growth response 1)
- S100A6 (S100 calcium binding protein A6)
- IER3 (immediate early response 3)
- LOC102724023 (glutamine amidotransferase class 1 domain containing 3B)
- RAD51B (RAD51 paralog B)
- NRG1 (neuregulin 1)
- MARCKS (myristoylated alanine rich protein kinase C substrate)
- PSD3 (pleckstrin and Sec7 domain containing 3)
- MAP1B (microtubule associated protein 1B)
- CDH13 (cadherin 13)
- LRRFIP1 (LRR binding FLII interacting protein 1)
- BPTF (bromodomain PHD finger transcription factor)
- MAGI2 (membrane associated guanylate kinase, WW and PDZ domain containing 2)
- AKAP9 (A-kinase anchoring protein 9)
- CYP1B1 (cytochrome P450 family 1 subfamily B member 1)
- ZBTB20 (zinc finger and BTB domain containing 20)
- MYO9A (myosin IXA)
- ZNF804A (zinc finger protein 804A)
- RPS6 (ribosomal protein S6)
- DST (dystonin)
- TTC3 (tetratricopeptide repeat domain 3)
- CANX (calnexin)
- STC1 (stanniocalcin 1)
- RPS8 (ribosomal protein S8)
- MBD5 (methyl-CpG binding domain protein 5)
- ABL2 (ABL proto-oncogene 2, non-receptor tyrosine kinase)
- RPLP2 (ribosomal protein lateral stalk subunit P2)
- MRPS6 (mitochondrial ribosomal protein S6)
- EHBP1 (EH domain binding protein 1)
- CACNA2D1 (calcium voltage-gated channel auxiliary subunit alpha2delta 1)
- EIF1 (eukaryotic translation initiation factor 1)
- RPL35A (ribosomal protein L35a)
- SERPINE2 (serpin family E member 2)
- MAML3 (mastermind like transcriptional coactivator 3)
- SEMA3A (semaphorin 3A)
- PAPPA (pappalysin 1)
- LRMDA (leucine rich melanocyte differentiation associated)
- MECOM (MDS1 and EVI1 complex locus)
- WSB1 (WD repeat and SOCS box containing 1)
- TGFB1 (transforming growth factor beta 1)
- CSGALNACT1 (chondroitin sulfate N-acetylgalactosaminyltransferase 1)
- ARF4 (ARF GTPase 4)
- KCNQ5 (potassium voltage-gated channel subfamily Q member 5)
- TIMP1 (TIMP metallopeptidase inhibitor 1)
- COXFA4L3 (cytochrome c oxidase associated subunit FA4L3)
- MAP1LC3B (microtubule associated protein 1 light chain 3 beta)
- SEC31A (SEC31 homolog A, COPII component)
- P4HB (prolyl 4-hydroxylase subunit beta)
- RASAL2 (RAS protein activator like 2)
- IMMP2L (inner mitochondrial membrane peptidase subunit 2)
- MYADM (myeloid associated differentiation marker)
- PTPRK (protein tyrosine phosphatase receptor type K)
- BTG1 (BTG anti-proliferation factor 1)
- BLZF1 (basic leucine zipper nuclear factor 1)
- RPL34 (ribosomal protein L34)
- ERN1 (endoplasmic reticulum to nucleus signaling 1)
- SAMD9 (sterile alpha motif domain containing 9)
- RABGEF1 (RAB guanine nucleotide exchange factor 1)
- HERC4 (HECT and RLD domain containing E3 ubiquitin protein ligase 4)
- GFPT1 (glutamine--fructose-6-phosphate transaminase 1)
- ZNF609 (zinc finger protein 609)
- ANKIB1 (ankyrin repeat and IBR domain containing 1)
- LGALS1 (galectin 1)
- PFN1 (profilin 1)
- ZCCHC7 (zinc finger CCHC-type containing 7)
- EIF4G3 (eukaryotic translation initiation factor 4 gamma 3)
- PTGIS (prostaglandin I2 synthase)
- IFI6 (interferon alpha inducible protein 6)
- RAI14 (retinoic acid induced 14)
- HLA-B (major histocompatibility complex, class I, B)
- SUMF1 (sulfatase modifying factor 1)
- AADAC (arylacetamide deacetylase)
- ATF4 (activating transcription factor 4)
- OFD1 (OFD1 centriole and centriolar satellite protein)
- VCL (vinculin)
- ABCA6 (ATP binding cassette subfamily A member 6)
